CRCGN014_HEPG2_24H:K06
Homo sapiens, Harmonizome dataset Carcinogenome Chemical Perturbation Carcinogenicity Signatures

geldanamycin 5.0 um perturbation at 24 h in HEPG2 (Carcinogenome)

Set type: small molecule perturbation
Association: gene-small molecule perturbation associations by differential expression of gene following small molecule perturbation
Measurement: gene expression by L1000 assay

Increased expression (625):
P4HA2, H2BC21, UBE2L6, LCN2, P4HTM, CDK7, CDPF1, HSPB1, MAP7, DUSP14, HSPA1A, TWF2, GNAI1, GPATCH8, BIRC2, TNIP1, TIMP2, H2BC12, DHRS7, FOXO4, FBXO7, CYTH1, GOLT1B, ABL1, ASB7,
TM9SF2, BNIP3L, SARAF, TM9SF3, LRPAP1, TESK1, USP7, PDLIM1, DNM1L, BLCAP, TMEM109, NR3C1, FRS2, BAD, FAM20B, PRKCD, PPP2R5E, LOC124907782, EED, ATP11B, PTK2, FASTKD5, ZNF16, CEBPZ, BBX,
WASF3, TP53BP2, HLA-DRA, ADI1, PLEKHF2, YPEL5, MYO10, FBXO11, PRCP, EPN3, VAV3, STIMATE, TXNL4B, CNOT8, OSER1, UBQLN2, LAPTM4A, RAB11FIP1, MKRN1, CARMIL1, PSMB8, SLC35A3, PPP1R13B, SMIM40, ABHD4,
BCL2L11, TIMM22, HACD3, CLPTM1, CASZ1, BAG3, NCOA3, HAPSTR1, PSMD9, CCNA1, PTPN1, SPAG7, LITAF, ANO10, RNF11, TRAPPC6A, PARP1, TERF2IP, HSPA1B, EFCAB14, SYF2, ZBTB39, GNB5, ORC4, TNFSF18,
ATP2C1, GTPBP8, NSDHL, COTL1, KAT6B, MAP1LC3B, NGRN, FOXJ3, ATG14, GADD45G, HMGCR, ETS1, PHAF1, SRC, HOXB2, DYRK3, YTHDF1, PRRG4, CTNND1, PAK4, PRKRIP1, MACO1, KDM5A, SPTLC2, PNRC1,
KLRB1, MTCH1, USP3, SLC35F2, NCK1, TXNIP, CTSL, PRKX, AP1G1, DERL1, ZNF394, H1-5, VPS37C, RGS10, ISCA1, PRAF2, MYLIP, COL2A1, HEXIM1, H2AC6, ITGA2B, HTRA1, TMCO1, GDPD5, ZNF362,
CFLAR, MTMR12, HDAC2, DDHD2, MON1B, TSC22D3, ARL4C, BEST2, NDEL1, DHX8, WDR82, TMEM127, RTF2, XPO7, NUAK2, BSG, FUT1, CIRSR, UBE2L3, RNASE7, MSRA, TMEM59, PCYOX1, CD59, PPM1A,
NFE2L1, DSTYK, STAT3, WBP11, GHR, USP14, RIPK1, GP9, ERP44, PPP2R5A, RFNG, IST1, FZD1, GRHL2, PLEKHB2, HECA, CTSW, JUP, RYBP, CORO1A, TLK2, WDR47, IL7R, ADAM28, RGPD1,
ITGA8, CCL5, FBXW11, BCL7B, SMNDC1, STYK1, BCAM, SH3BP5, CCDC69, ZBTB7C, RASAL2, ATP1B1, PHACTR2, ABCC4, PRDX5, CAB39L, SLC35F5, FLT4, HLA-E, RNF114, CCDC25, KRT86, INHA, RNF10, TMEM9B,
SIX2, SNX3, SHB, SACM1L, PTPN14, DNMT3A, TLR3, CTSD, MYO5A, RAB4A, FOXJ2, UBXN7, TRAK2, GAL3ST1, MAP4, HSBP1, NRIP3, USP6NL, SKP1, TWSG1, IL1B, GPR18, LAPTM5, VOPP1, GORASP2,
OSBP, LTB, CDK17, BCAP31, ZFAND3, IL21R, P3H2, KLF3, ARL6IP5, H2AC19, GTF3C4, DNAJA1, PTMS, PDIA3, KAT6A, ZDHHC7, RPUSD2, TBC1D15, ISOC1, ZCCHC10, MAGEH1, SPOCK2, ATP6V0C, SNIP1, SLC44A4,
ZFX, CSF1R, WT1, TGFBR2, UGDH, NUCB1, SLC15A3, ZFHX3, OXCT1, P2RY10, CYLD, GLUL, RAB21, IFRD1, DAZAP2, PPM1B, YARS2, SOCS2, DDOST, CPA4, MAP3K13, GZMM, HMG20B, PDZD8, TRIM56,
IFNAR1, TEX10, DCTN3, WDR48, MYZAP, MED21, ZFPM1, BANK1, PRSS23, HOXA2, CUL2, ABCC5, MBTD1, MFSD6, NOTCH1, FCHO1, EMC3, GEMIN8, TENT4A, GABPA, CD177, GMPR, CIAO3, TNFAIP8L2-SCNM1, RBM22,
CD9, RALB, VEZT, BUD23, TLE5, MS4A1, ZDHHC18, TPD52L2, ATXN7, ZIC4, NCK2, SERINC1, DCAF13, ECHDC2, SRGN, LEPROTL1, HSPD1, H2BC14, FAM53C, NEU2, AKIRIN1, CTDSP2, RNF19A, TAPBP, CCNK,
GABARAPL2, SLC28A2, PIK3C2B, ATG5, UBAP1, MALT1, TFAP2A, CMTM6, YY1, PLA2G15, BRF2, CAB39, NDRG1, SPTLC1, TBC1D22B, BIRC3, NKX3-2, IGF2BP2, PDXDC1, ACP3, PIK3CA, ZNF250, TLX3, TMEM132A, MXD4,
CWH43, UBE2G1, CCL1, SYNGR2, LAMP1, KRT9, DCTN4, HOXB5, WNT1, DCTN6, TUFT1, SPSB3, GID8, MMP23B, SNAP23, TMBIM1, WIPI2, KTN1, HUNK, CDC40, CD48, SYN3, S100A4, RNF125, PTPN21,
SOX2, FDFT1, DSE, TIMM50, C1QA, LBR, SNCA, ZMYM2, MTMR14, TFG, EXOG, NLGN3, PHKA1, CGRRF1, TMUB2, YIPF3, C6orf89, EPB41L4A, PCGF1, SIX3, ZNF263, TMEM50A, IMPG2, AHDC1, DDR1,
CAMK1, SLC25A38, BCAS1, HS6ST1, OSBPL9, COL17A1, CYTIP, SMIM29, GFI1B, NOSIP, DYNC2H1, S100A8, BCO1, KLHL7, QRICH1, WIPF2, SNCAIP, CABP5, PRTN3, KCNK3, STS, MBTPS1, F11R, TAF13, P4HA1,
IFNA6, PLEKHA1, NEUROG3, METTL16, IGF1R, THSD4, CETN2, LSM1, ETV3, GABARAPL1, SEC14L4, OBP2B, IKZF5, SRFBP1, BRSK2, TMEM11, IGF2R, GM2A, ZNF768, DYNC1LI2, MBOAT2, SDF4, RALGDS, SPACA1, CASS4,
ANKRD11, ABI1, CALM3, GP1BA, CD22, ALOX5AP, SLC6A3, PTTG1IP, H2BC5, DDB1, HSPE1, KCNA4, NPRL3, NANS, FAM120C, SPNS1, AHSA1, TULP1, SPRING1, GEMIN7, LRRC1, DEF8, CCDC28A, ZSCAN2, ALOX12B,
KLHL1, RTF1, KLK11, NIPAL3, P2RX5, CDK19, GADD45B, GPR50, TUSC3, GALNT14, UFD1, SLC25A36, FOXB1, TAB2, SMG1, RCC1L, PTCH1, DNAJC3, AREL1, ASCL1, NR2F2, STK17B, OBP2A, ILRUN, CCL2,
ZNF668, RIOK3, FAABTP, BNIP1, FLT3LG, STAT5B, RPL3L, S1PR5, TCEA2, GLB1L2, PAFAH1B1, DBF4B, CBLL1, TSPAN3, BSDC1, DUSP4, HDAC5, NBR1, KRT4, TRIM38, CAPN1, NKX2-8, KITLG, ITM2C, GTF2IRD2B,
IP6K1, MFF, TREM2, PYGO1, UBE2H, TMEM40, SP8, ADAM15, MDH2, CYB5R3, CEP97, ANO2, ZNF350, DENND4C, IKZF2, HSPA4, FADS2, TMBIM6, TRPC3, DDIT4, ATG16L1, NXN, IFT20, TFDP3, CDC50B,
MAP3K11, PHC3, RNF103-CHMP3, IRAG2, CNGB3, COQ8B, LIMS2, SLC27A3, BTBD7, FOXD2, ZNF248, VASH1, ARF4, POU6F2, ADAMTS8, HABP2, GNLY, KANSL2, C5AR2, GAN, LYRM1, SPOCK3, AOC2, ZBTB10, FOXL1,
KHDRBS2, IQSEC1, MOB4, SSTR2, ACSM3, C1QB, ZFYVE9, SAP18, FOXN1, BUD31, PPBP, CADM4, SPINT1, CD46, GPR65, ECD, ZNF675, RAB35, GRN, OAZ2, PIGB, BDH1, RRAS2, TOPORS, EXO5

Decreased expression (545):
GALE TIMM9 ZDHHC6 PPP2R3C NIT1 ANKRD10 MRPL12 PLS1 C2CD5 DUSP6 HEATR1 STUB1 SLC5A6 RUVBL1 CCDC86 IER3 AMDHD2 CHMP4B PYCR1 ASCC3 SLC25A13 ABCB6 DSG2 NLRP2B MRPS16
STX4 TRIB1 PSRC1 SKIC2 CNDP2 MYC MELK GDF15 PLEKHJ1 ETFB CDK4 TLCD3A INTS3 AGL TCERG1 RSU1 TSPAN4 PIK3R4 TUBB6 RXYLT1 SUV39H1 CETN3 RBM15B ADO UBE2A
SCAND1 ELAC2 SLC2A6 PREB POLR2I CHMP6 STAMBP PAFAH1B3 FAM216A DDB2 MAPK13 IARS2 HMGA2 ACOD1 THTPA TRIB3 SERPINE1 DHX29 UBE3C ZBTB35 AKAP8 GNPDA1 ICAM1 CPSF4 RPP38
SCCPDH CDK1 PSMG1 ST6GALNAC2 CCNA2 ITGAE CDC20 NFKBIA CCNB1 IPO4 MYLK PRR3 SNF8 COG4 NDUFAF3 NAT9 CCDC90B PCK2 TXLNA IFRD2 DECR1 OXLD1 MSH5 FPGS CASP7
KHDC4 ENOPH1 PMS1 HADH AK6 STK25 FOSL1 POLD4 ARFIP2 SRP54 GMPPB IDE GLRX MTG1 SPG11 RRP9 SLC25A10 SPAG4 COQ4 RAP1GAP BCCIP MPV17 RWDD2B AURKB FARSA
NIPSNAP1 ORMDL2 AKAP11 ERO1A LSM6 VMP1 TOPBP1 VARS1 ACADM ASF1B CBR1 SLC39A4 MCM10 BAZ1A TOP2A ASPM COA4 WDR77 MUS81 KRI1 PEPD DAPL1 HOOK2 CDK2 TCFL5
DNA2 RPS4Y1 ANKRD17 FIS1 AP1AR PSMD10 ZBED5 TRIP13 SEC23A FBXL12 PUS1 SRMS ABCE1 ZNF593 POLR3K LIF QTRT1 ASL ZMIZ1 BCKDK ALG6 SLC50A1 SLC25A11 TIMM8B ARHGAP1
KEAP1 MCTS1 EMC9 CHEK1 GEMIN6 BCS1L LCMT2 GCDH NCAPG2 AARS1 ZNF638 S100A13 WASHC3 MRPS31 DNPH1 EBNA1BP2 DHRS4 DFFA METTL25B PDCD11 RMDN1 GLOD4 LOC124908558 GMPPA TRAPPC12
MYBL2 PCMT1 METTL3 GTPBP2 IFT88 GEMIN2 SDR39U1 FANCI ZDHHC24 HSD17B8 ADSS2 TINF2 CD320 ZNF586 CPNE3 ASPSCR1 CUTC FKBP3 NOC3L AGAP4 ATXN2 TELO2 TFB1M CENPX EXOSC8
NUP85 MEA1 CASP8AP2 GYS1 DNAJC13 PIGF PPP1R14B RPA3 PPARG DENND4B RIOX2 DPH2 GALK1 SUCLA2 CAPN3 TRIM9 IBTK STOML1 B4GALT3 TUBG1 SNRNP40 NSMCE4A TLR4 ZNF83 HERPUD1
ENOSF1 POLI FBXL6 RMI1 SLC16A6 PUS7 PPY LSM2 TRMT13 CEP55 KIF14 PRMT3 NELFE ZNF692 LMCD1 SACS NCLN PAXIP1 OXA1L B3GAT3 POLE ZPR1 SSUH2 RPIA WDR12
SUPT20H RPRD1A RRP12 ELOVL6 STX10 CSTF3 POLA1 DAZAP1 MTREX SRRD HMGCL NEDD4 EXO1 TRIM27 HTRA2 DCK ACY1 GTF2H1 PCYT2 ENDOG INTS6 SPDL1 PXMP2 ATIC COL6A3
DDX46 MTERF3 CCP110 TIMM10 DUS1L AKR7A2 ZNF232 TAF9 TP53I3 MSANTD2 PPOX HACD1 PLK1 RBFA LBHD1 CAPN10 TIPIN EGR1 CBY1 POP5 NDUFB1 PFDN2 NARS2 POLG2 MBIP
SUZ12 PAGR1 CDC7 ATP5MC1 FIBP BYSL MRPS33 LDHD MAT2A USP11 ARHGAP5 POLE2 EIF2B4 CENPS-CORT MSRB1 TRAPPC8 ARMCX6 FTSJ1 RPAP1 KNTC1 ABHD6 ENTR1 PARP4 TRMT2A SCFD1
CEP170 PYGL THOC1 DEDD NDUFS2 MEN1 PFKP RNF128 DHRS2 RBBP4 RPS27L HDAC6 TBC1D10C HAUS7 VCAN APPBP2 BTAF1 TCTN1 POLA2 ZNF200 HGH1 RFC4 PALB2 UCHL5 SNAPC1
TMEM177 PYCR3 ACTR10 BIRC5 SLC20A1 MORC2 DVL1 MYCBP RBKS MXRA8 KCNJ8 GLB1L NEDD8 BLM PFAS ZNF274 ACP6 DPY19L1 CAPRIN2 EEF2KMT PCOLCE WSB2 DEFA6 CYREN GCHFR
ARMC1 FOXK2 LRRC20 NHLRC2 ATAD3A SLC35B1 APBB3 ADA NUTF2 MTCH2 PACSIN3 NUP88 AZIN2 ACYP1 HYI ZNF672 GPATCH2 DNAAF2 MAP2K2 APOB NT5DC2 GNAS MLST8 ECM2 SPTSSA
SLC30A9 HPD LUM VPS45 NDN ABCC2 RAP1GDS1 SAP30 CAMTA2 TDP1 PDZRN3 THYN1 PAM16 EXOSC9 ADISSP MAB21L2 XPC TNNC1 TSNAX BOP1 MAD2L1 CHAF1A MACF1 DDX56 KPTN
KMT5B ZNF239 TCF12 SRSF7 UAP1L1 CENPE ANKRA2 ZWILCH PPP3CB MRPL3 FAN1 TARS1 FAM50A EIF4EBP3 CBX5 TMX1 GAA UBA1 DERA SQSTM1 PHYH GFUS CNTRL HNRNPAB USB1
DPM2 ARL4A CD58 MAP3K20 MYG1 DPP8 CDCA8 MICAL1 DHFR MRPS7 PRSS2 METTL1 KRT31 SLC67A1 CCDC102B SMAD1 PLS3 MDN1 NPC1 ARMCX5 ZW10 PAICS SMAD2 SLF2 POLR2L
TRMT61B GTPBP3 SIGMAR1 MRPL23 STT3A UGGT2 SLC38A10 PSMA6 DEFA5 TMEM208 EPRS1 DTYMK HAUS4 DARS2 MRPL35 AGMAT ACD PPP2R3B GADD45GIP1 UROS CHST2 IL13RA2 ICAM2 SLC35G2 CTPS1
MTTP NUP62 FOXRED2 CCDC169-SOHLH2 ENTPD6 NUP107 HJURP RPH3A MRPL17 MRPL57 TMEM147 PIPOX ZWINT SSBP1 CD40LG NEK1 BCL2L2 SHMT1 MTO1 CCND1
